CRCGN014_HEPG2_24H:G13
Homo sapiens, Harmonizome dataset Carcinogenome Chemical Perturbation Carcinogenicity Signatures

c.i. acid orange 10 40.2 um perturbation at 24 h in HEPG2 (Carcinogenome)

Set type: small molecule perturbation
Association: gene-small molecule perturbation associations by differential expression of gene following small molecule perturbation
Measurement: gene expression by L1000 assay

Increased expression (25):
- MAP7 (microtubule associated protein 7)
- IKZF1 (IKAROS family zinc finger 1)
- EVL (Enah/Vasp-like)
- SATB1 (SATB homeobox 1)
- MAMLD1 (mastermind like domain containing 1)
- PPP1R13B (protein phosphatase 1 regulatory subunit 13B)
- LCN2 (lipocalin 2)
- SNAP25 (synaptosome associated protein 25)
- NR1H2 (nuclear receptor subfamily 1 group H member 2)
- UBQLN2 (ubiquilin 2)
- PPARG (peroxisome proliferator activated receptor gamma)
- MLLT11 (MLLT11 transcription factor 7 cofactor)
- RRS1 (regulator of ribosome synthesis 1)
- PEX11A (peroxisomal biogenesis factor 11 alpha)
- RXYLT1 (ribitol xylosyltransferase 1)
- TIAM1 (TIAM Rac1 associated GEF 1)
- PMM2 (phosphomannomutase 2)
- CEBPZ (CCAAT enhancer binding protein zeta)
- CHN1 (chimerin 1)
- MAPKAPK5 (MAPK activated protein kinase 5)
- PRKCH (protein kinase C eta)
- LPAR2 (lysophosphatidic acid receptor 2)
- UBE2A (ubiquitin conjugating enzyme E2 A)
- GADD45A (growth arrest and DNA damage inducible alpha)
- NUDT9 (nudix hydrolase 9)

Decreased expression (20):
CDKN1B, LDHD, IARS2, ADI1, MTHFD2, CNDP2, OXA1L, LAP3, TRIB3, HERPUD1, TLR4, TARBP1, FGFR4, PKIG, ZMIZ1, SNX11, SCCPDH, ZFHX4, NGRN, RGS2
